SARS-CoV MA15_Day2-PFU-10^5_None_GSE33266
Homo sapiens, Harmonizome dataset GEO Signatures of Differentially Expressed Genes for Viral Infections

Study: GSE33266
Link: http://www.ncbi.nlm.nih.gov/geo/query/acc.cgi?acc=GSE33266
Set type: virus perturbation
Association: gene-virus associations by differential expression of gene following viral infection
Measurement: gene expression by microarray

Increased expression (300):
STK11IP, ZNF615, CDV3, NSG2, PEX2, NCAN, GHSR, EPHX2, FAM25C, SLC29A4, UBL4A, MYOCD, GPR180, C9orf78, STC2, LTBP4, ADHFE1, SIN3B, MXRA5, SCRN3, TRPM1, STAT1, NPTX2, GRID2, RFLNA,
CXCL17, SLC66A1LP, CNIH3, MLLT11, CITED4, LAMA4, DMRT2, HACL2, SLC25A27, NCK1, ATF2, CTPS2, PPIE, BRSK2, CCNQ, DKFZP547J0410, MAP1A, RPA1, ACCSL, RAPGEF5, ARL6, LOC728392, PPA1, ZNF714, SAMD8,
BTN2A2, TMEM14A, SETD1A, MT1H, BBS4, ETF1, CFAP36, GGPS1, CNNM1, MYCBP, SLC15A4, LITAF, PTCHD1, RSAD2, MARCHF2, CA5B, AUP1, CCDC125, HAPLN1, LEMD2, IFNW1, NR1D1, NUDT5, BDH1, MPV17L2,
FRS2, ANKFY1, EMC10, GPATCH2L, PSMA6, BRIP1, PUF60, EEIG1, FLJ33534, NFU1, NUDT3, ZNF880, PDCD2, CBY1, ALKBH1, MED30, KPNA6, KCNJ2, SUSD3, SP9, CNN1, S100A10, PDP2, ENTPD1, CAVIN1,
YIPF6, EZR, GDA, ANAPC13, IMPG2, SP100, TEKTL1, CPLANE2, PPP1R13B, ADA2, KCND3, ZBTB32, ARPC4, TOX2, RPL37A, LRRC56, FAM199X, SSRP1, ZNF835, DCN, GSTK1, APOD, SURF4, RPS29, SSX2,
ALDH1L1-AS2, DNAJC6, CYP1A2, KCNJ15, MRPS11, CKAP4, ARL14EP, NCOA5, ARSI, CBFB, GLRA4, CASP3, CLEC12A, USP10, AREG, CENPVL1, HECA, SMG7, VSIG10, LOC100287846, MRPL15, SNX7, PLIN3, MED26, UGT1A8,
TBX18, AFF4, ACAA1, LHX2, CYP11B2, PFDN4, CCDC40, RGS6, MGC16275, ITPKC, CRYBG3, CAPN8, PROM2, ACO1, NR5A2, DNAJC19, PI4KA, CAVIN3, HOXA1, MRPL33, ABCC3, MRPS25, LGMN, NKAIN4, HPCAL1,
TECTB, TAFA5, MEP1A, BLTP1, PREPL, TMEM60, HSPB1, PSTPIP1, TCN1, LRRC43, SLFN13, PASK, CKMT2, COMMD1, SOAT2, CARHSP1, CYB5D1, THUMPD2, SLC24A3, EIF3A, NEFL, UBE2A, ARFIP2, ZNF496, UTP4,
ACSL1, TMPRSS2, LEPR, MMP19, AXDND1, BIK, MOSPD2, ARL5C, AEN, SETD1B, NUP205, SETMAR, MMP8, CTSF, TST, ACOD1, CCL20, DMXL1, RPUSD2, BDKRB2, ORF1, HSPBAP1, PTPN11, VCPIP1, ZNF431,
AKR7A2, KCTD9, SAYSD1, CDCA8, LYPD6B, TNRC18, WNT3A, CD40LG, PDIK1L, PDPR, CYP26B1, RCBTB1, ABCA4, NDUFS2, ZNF524, SLC46A2, ANLN, RPL3L, MLH3, RXFP2, KBTBD2, SPRR3, ARHGAP10, SLAMF9, SVBP,
UROS, ZBED3, SLC49A4, MOGS, MTA3, CPNE2, TBC1D24, TM4SF1, PREP, TRAM2, SLC22A24, SLC35B3, SPMIP5, HOXA11, DTX2, KCNJ16, NUAK2, RPL35, RASSF7, ISY1-RAB43, RSPO2, CNPY2, TTPAL, ARHGEF40, PARM1,
HOXA2, CTXN2, SSTR5, PLEKHG6, CLASRP, HAMP, CPLX1, TLNRD1, CIMIP5, FABP7, DENND4C, TRIT1, PDCL2, KLC2, HERC6, C1R, VBP1, EPG5, ZNF683, RYR3, CHRNA3, CCT8, GIP, SERPINA3, ARID5A

Decreased expression (300):
NPAS1, RNASEK, ZNF343, FHIP2B, GAB3, FLJ25694, TSTD1, NKX6-2, VCY, SLCO1B3, EGR1, RREB1, FOXP2, SEMA6C, MORN2, NKX2-4, SLC38A11, MMP13, PIK3CG, AQP11, GNE, ACP6, ST8SIA6, RTL8B, OIT3,
KLF13, PCDHGC4, USP16, ICA1L, C8G, SENP7, AOAH, EIPR1, PIK3CD, SNRNP35, ASGR2, SPATA16, PTMA, PCTP, KIAA0040, RIDA, UNC119B, GCAT, PLTP, NSD1, CRPPA, SP8, REPIN1, CERK, CHAD,
IFIH1, WNT2B, AURKA, PTPRM, HSDL1, DRC9, ZNF365, GPR33, BHLHE22, FAM47B, MAP3K2, SS18L2, SMG7-AS1, IGSF23, HCAR3, PPP1R12C, CDH26, ADM2, TDRD6, SYNDIG1, WASHC1, SIGLEC6, OR11L1, EIF4A1, TLL1,
ZBED1, CRABP2, LOC100653086, SLC28A2, PCF11, RPS27A, LGALS3BP, MTMR11, REX1BD, ATP5F1C, WNT3, C1GALT1C1, BUD31, PEA15, SDCCAG8, ARSK, ZXDC, NAT2, VRK3, GOLGA1, SAMD14, NMBR, PGM2L1, ZNF273, AMOTL2,
OR7C2, TICAM2, UQCRHL, TOP6BL, SLC7A8, XKR4, GTSF1, DNAJC5B, KIAA1191, PTPRO, DGLUCY, UGT2A1, STAC3, OBSL1, ZC3H13, ALDH1L2, ACTC1, OXNAD1, RASGRF2, RTL9, HSPA5, NDNF, RNF183, NEU3, BMPR1B,
DDB2, RGMB, FAM181B, SEMA6B, POLR1E, WAC, MIA2, CNGA1, URGCP, P3H2, KARS1, LHPP, SH2B1, ITM2B, GAMT, FUCA1, MARCHF5, GPR155, THNSL2, LOC100132790, DHDH, RECQL, RPL17, METAP1D, KIF26A,
GEMIN8, CIC, LOC646482, NPBWR2, SP7, CLEC2L, CASP14, RBL2, SMN1, SFT2D1, SMPD2, SLC49A3, NUDT12, TRIM52, BCL11A, TFB1M, ANK1, RXRA, GLT6D1, ARHGEF28, SHCBP1L, IGSF11, SLC25A36, SKP1, TIMM17B,
FHL2, SLC35F3, EDAR, EMILIN2, PHKG1, CCP110, TRIM38, MAN1A1, ATRN, PDK3, SPACA3, ICAM1, MYO1E, H4C14, RYR1, ERCC6, TMEM59, KIAA0408, PPFIBP2, TAF4B, CRHBP, PKDREJ, TNFRSF1A, TBC1D19, TREX1,
SLC1A7, ZNF232, DKK3, ZSWIM2, PDE1C, BBOF1, THRA, TM6SF2, AZGP1, RAB34, AXL, RAMP3, STRA13, NUP107, HES2, ABCD2, DUOXA1, RHOB, ANXA5, SPTLC2, CDK17, RAP2C, PCLO, RRN3P3, LYRM1,
EIF3I, PDCD11, DNMT3L, CYP19A1, DNAI1, GNB1L, MEG8, ENTPD6, AOC3, VPS26A, AMPD2, HS6ST3, ZNHIT2, STXBP1, SNAPIN, ZNF593, ATP6V0E2, NSUN7, ZAP70, IRF9, S100A2, GLYATL2, CCDC88A, FRZB, SNX3,
PHACTR1, SDHD, MAP3K13, PIK3C2G, RASAL2, C12orf42, ME2, SEMA3G, ATP5PD, EIF2S2, TLR7, RPRD1A, ANGPTL6, HSF2BP, KCNK1, TDRD12, PCDH11X, TMEM91, GPAT2, OXSM, PUDP, LINS1, RAB26, MPP7, SNURF,
APOBEC3C, ANKRD40, KCNS3, CFAP210, BANF1, C17orf58, POLH, ECSIT, ANOS1, SNAPC2, PIANP, FIZ1, GTF2IRD2, OTOG, LOC100129361, RALGDS, OGG1, FES, TMTC3, H1-6, MGAT5, RTN4RL1, EFHD2, DOK2, PAK4
